Ethacrynic Acid-125 mg/kg in CMC-Rat-Kidney-5d
Rattus norvegicus, Enrichr library DrugMatrix

Set type: genes differentially expressed in rat or human cells and tissues after a compound
Resource: https://ntp.niehs.nih.gov/drugmatrix/

Up-regulated or higher (305):
Irf2bpl, Pacsin2, Nomo1, Tspan3, Ppp2cb, Ethe1, Umod, Inmt, Ca2, Zfp330, Spp1, Sod1, Nr1h4, Rpsa, Wbp2, Kank1, Slc3a1, Sephs2, Marcks, Ldhal1, Sh2b1, Ptcd3, Furin, Larp4b, Spon1,
Cic, Cxxc5, Fyttd1, Gdi2, Atrnl1, Gpha2, Trappc6a, Fbln5, Pkp4, Cryab, Gabarap, Acy1, Tmem167b, Uba2, Add3, Mxd4, Xylb, Ggh, Napa, Tns1, Hand1, Dync1i2, Uqcrc2, Nek9, Lsm5,
Gstt3, Rilpl2, Rps19, Akap17a, Selenow, Septin4, Eef1b2, Hmgb1, Fbxw5, Lsm14a, Ap2m1, C10h5orf15, Slc25a30, Acsm2, Stard7, Retsat, Pfdn5, Pcbp1, Prss8, Sparc, Cr1l, Lgals3bp, Rpl29, Cul3, Ndufs6,
Eif5b-ps1, Nedd4l, Rab5if, Ephx2, Churc1, Slc38a2, Stmn1, Cryz, Rbbp7, Apcs, Tpcn1, Dock8, Cox5a, Cfl1, L1cam, S100a4, Gpx3, Igfbp5, Abca2, Atp2b1, Rpl32, Fam120a, Selenof, Cops2, Popdc2,
Qki, Hnrnpk, Irf7, Col4a5, Zfand6, Akt1, Rere, Rnasek, Atp5f1c, Vegfa, Spp2, Nap1l1, Tpt1, Coro7, Hexa, Aldh3a2, Nisch, Tacr1, Hadh, Pyroxd2, Tceal8, Sostdc1, Utp3, Ddx6, Cmtr1,
C1qbp, Tagln2, Nop53, Cstb, Stt3b, LOC690109, Myh9, Mpnd, Cpt1a, Sypl1, Prelid1, Palm2akap2, Glul, Ldhb, Lamtor2, Rbm39, Fst, Actr10, Os9, Hnrnpa1, Trappc1, Ankrd46, Ltbp4, Pah, Igfbp3,
Arl2bp, Galnt11, Col6a1, Ndufv2, Araf, Diaph1, Hnrnpm, Aadat, Pts, Tsen34, Nit2, Marchf6, Cp, Akr7a3, Hsd17b10, Nudt4, Smad5, Use1, Mgp, Apoe, Pgk1, Mif, Hsd11b2, Cbs, Ddc,
Cnot10, G0s2, LOC100910973, Epcam, Tgoln2, Snx6, Rap1gap, Tle2, Cpd, Cmpk1, Nherf1, Park7, Atp5mc3, Smpd1, Hadhb, Ubl3, Wdr13, Dnaja2, Slc25a10, Ndufa3, Suclg1, Mrpl52, Eif3a, Dyrk2, Cubn,
Fibp, Hmgn1, HIAT1, Dusp3, Nid2, Arl8b, Mrfap1, Arf4, Ube2b, Nrep, Ybx1, Fxyd2, Plbd2, Folr1, Btf3, Dnpep, Anxa5, Tacstd2, Plcg1, PTHR1, Ankrd13c, Dgkg, Plpbp, Bex3, Ewsr1,
Snn, Dpp4, Nf1, Nme1, Kiaa1191, Nit1, P4hb, Man1c1, Rida, Atp6v1f, Krt7, Ezr, Nfib, Amfr, RGD1561181, Tmem150a, Mpp1, Ccdc47, Tmed9, Kcna2, Akr1b1, Cd74, Tln1, Arhgdib, Glb1,
Decr1, Snrnp27, Tm9sf1, Pacc1, Rps15, Ccnt2, Uqcrh, Hspa5, Tgm2, Tmem183a, Hspa8, Csrp1, Rnaset2, Fcgrt, Gspt1, Rps10, Etfb, Spaca6, Son, Acadvl, Clta, Atp1b1, Abhd14a, Ssr2, Cpne3,
Ip6k1, Prdx2, Rps8, Aldh6a1, Cux1-ps1, Rps5, Gstp1, Sorbs1, Atp5f1a, Gclc, Cox7b, Atp6v0b, Psenen, Cltc, Slc37a4, Akr1a1, Osgin1, Msl2, Bpnt1, Echs1, Mgat4b, Pabir1, Egf, Ctsl, Ninj1,
Dcn, Psme2, Adss2, Emc3, Kdelr1

Down-regulated or lower (295):
Abhd14b, Acaa1b, Acad8, Acox1, Acsl4, Acss2, Adh1c, Adi1, Adora3, Agxt2, Ahcy, Aifm1, Alas2, Alkbh3, Anpep, Arid2, Arl15, Armc10, Atp5pb, Atp5po, Atp6v1c1, Atraid, Bag1, Bckdk, Bkgd,
Bmal1, Bmpr1a, Bola1, Bpgm, Bri3, Bsg, Btg2, Bzw1, C18h18orf32, C1h19orf12, C5h1orf210, Calm3, Canx, Capn15, Ccn2, Cdc42, Cdc50a, Cenatac, Chd8, Chmp5, Ciapin1, Cideb, Cisd1, Cisd3, Clpx,
Cndp1, Cog2, Comt, Cops9, Cotl1, Cox14, Cox19, Crym, Ctbp1, Ctsh, Cyb5a, Cyp2e1, Cyp51, Dao, Ddit4l, Defb1, Degs1, Depp1, Dio1, Dnajc15, Dpys, Dram2, Dstn, Eef1g, Eif2s1,
Emc2, Ermard, Erp29, Espn, Etnk1, Fahd1, Fbp1, Fbxo7, Fbxo9, Fem1b, Fh, Flna, Fos, Fth1, Fuom, G6pc1, Gadd45a, Gal, Gatm, Gbe1, Gc, Gfm1, Gga3, Gldc, Glod5,
Glyr1, Gnmt, Gnpnat1, Gprc5c, Grhpr, Gusb, Gyg1, H1f0, Haao, Hao2, Haus7, Hbs1l, HIST1H4B, Hmga2, Hnmt, Hprt1, Iah1, Ibsp, Igsf11, Immt, Ino80c, Isg20l1, Itm2c, Itprid2, Jun,
Kgd4, Khk, Kmt5a, Lactb2, Lage3, Lamp1, Lamtor1, Ldha, Lmcd1, LOC302085, LOC682217, Lrpap1, Luc7l2, Maf, Manba, Map4k3, Mapt, Mavs, Mbd3, Mcee, Mdh2, Me1, Mgat3, Mgst1, Micos10,
Mmp14, Mpc1, Mpst, Mrpl17, Mrpl28, Mrps25, Mrps5, Mtarc2, Mtx2, Nap1l4, Nat8f3, Ndrg1, Ndufb11, Ndufb5, Ndufb8, Nedd8, Nek7, Nipsnap1, Nlgn2, Nptxr, Nudt16l1, Nup35, Odc1, Papola, Papolb,
Pbld1, Pccb, Pecr, Pef1, Per1, Pfdn1, Pgam1, Pgap6, Pgm2, Pgrmc1, Pklr, Plau, Plekhb2, Pmvk, Pnrc1, Podxl, Pole4, Polr2f, Ppa1, Ppp1cb, Prkg2, Prodh2, Prph, Prps1, Prr5,
Psmb3, Psmb7, Psmd3, Psmd4, Psmd6, Psph, Ptgds, Pttg1ip, Puf60, Rab11a, Rab17, Rab29, Rarres2, Rbis, RGD1565157, Rheb, Rin2, Rnf19a, Rnls, Rnpep, Rpl12, Rpl6, Rps11, Rps17, Rps20,
Rps3a, Rps6, Rraga, Rsl1d1, RT1-Da, S100a1, Samm50, Sar1b, Scamp2, Sdf2l1, Sdhb, Selenop, Serp1, Sgta, Slc16a1, Slc17a5, Slc22a12, Slc22a2, Slc25a33, Slc25a4, Slc27a2, Slc29a3, Slc31a2, Slc45a3, Slco1a1,
Smad4, Snw1, Snx2, Spcs3, Srrm2, Srsf5, Stmp1, Sub1, Sult1a1, Dst, Swi5, Taldo1, Tbca, Tcea3, Tceal9, Tff3, Tfrc, Thada, Thnsl2, Timm23, Tmem126a, Tmem14c, Tmem252, Tmem256, Tmem39b,
Tmem50a, Tmlhe, Tpm4, Tsc22d1, Tsku, Tst, Tubb4b, Txn1, Txndc15, Uap1l1, Ubl4a, Ubqln1, Upb1, Uqcc2, Uso1, Vdac2, Vps29, Xylt1, Zfp36, Znrf1
